CRCGN013_HEPG2_24H:N04
Homo sapiens, Harmonizome dataset Carcinogenome Chemical Perturbation Carcinogenicity Signatures

chlorobenzene 4.95 um perturbation at 24 h in HEPG2 (Carcinogenome)

Set type: small molecule perturbation
Association: gene-small molecule perturbation associations by differential expression of gene following small molecule perturbation
Measurement: gene expression by L1000 assay

Increased expression (1000):
HERC6 IL1B INPP4B EDN1 CBR3 LOXL1 MCOLN1 OXCT1 TGFB3 CCL2 BACE2 ADRB2 ADGRE5 E2F2 GNAI1 SLC25A13 RPL39L PARP1 CDK5R1 CAPN1 P4HTM NFKB2 DNM1 FZD7 USP19
HOXA10 KCNK1 CASK GATA3 PAX8 TEC NFKBIE HDGFL3 PIH1D1 ADPRH TAC4 SH3BP5 COL4A1 AEBP1 C2CD2 TSC22D3 GRK1 MUC1 CCDC9 ELMO1 OLFML2B SLC25A14 GFPT2 ETV1 CCDC177
NOTCH1 STX1A PLIN1 ARHGAP4 SNAPC1 BCL2 DUSP4 ACKR1 IL36A PARD6B GPR132 PDGFRB AANAT FGD6 THBS4 CBR1 KCNAB1 OXCT2 SPTLC2 NR3C1 TNFSF8 POLD4 AQP7 ADAM30 SLC28A3
IL24 HLA-DMA MS4A5 NID2 C2CD2L CLDN14 DYRK1B NECAB2 CNTLN PRUNE1 KCNAB3 SLIT2 PAPPA2 KCNA3 SP4 APBA1 ZNF343 ADAM20 HERC3 ADAM21 TRANK1 KCNJ9 SLC16A6 CHRDL1 CABP5
RNASE12 SETD1B STXBP2 CBL SV2B GABRR2 BSN EMX1 ACR PLSCR2 FOXH1 STAT2 KCNH4 DDX10 CDKN2A KCNC1 FOXE1 CDH20 DYRK3 DDX51 KISS1 KCNA10 SLC16A7 MELK SHCBP1L
ATP6V1D AIPL1 PRKCH SYN1 MED31 PIK3R3 ZNF154 MLH3 SCN3A FOS NXPH3 PRKCG H2BC21 SPATA31A3 ACSBG2 SNAP25 LIPE OR1A1 TAS2R13 BBS7 DHX29 BMP8B GTF2E2 PADI1 ZNF589
KCNQ3 CDKL2 COLQ CAMKV FKBP6 MYO16 CYTH1 OAS2 PRDM5 PDE11A SEMA7A MAP7D3 PGRMC1 SATB1 IL3RA ERN1 AGPAT3 UTY RPS6KA6 NPY4R2 ROM1 GPR52 RIGI SYNJ1 TRPV4
KCNV2 SLC7A4 PRKAG2 KCNJ15 AQP6 PAPPA KIAA0040 OR1D2 TRPM6 GRIN2A SIGLEC15 PGBD5 CCNK HTR3B SOCS3 GRM6 OR3A3 PLA2R1 VENTX PHYHIP NHLH1 ELL RASA4B INSIG1 CCDC92
ZNF132 OPRPN SLC50A1 ODF1 CRYGA LYL1 TBCEL SYCP1 NALF2 DGKI SLC25A46 FOXN1 OR2H1 GPR176 NMNAT2 EMC10 FOXO4 GABRA5 PRND CCDC134 ABCB6 MRLN LOC107985101 UCN GRM5
IGF1 NFATC1 LGI2 FAT4 PIK3R5 CBX2 NDST3 CFAP46 IRF5 RIPOR1 CASP10 CARMIL1 PCDHGA11 LRRC32 KIF24 SIRT6 RFX3 IKZF4 LOC107987462 FGF16 SNTG2 RBMXL2 LILRA5 SLC35F6 IL4R
WNT7A IGHMBP2 DGKB PRRG2 DRD1 SLC22A13 PELI2 TBX6 GABRQ P2RX1 ADAMTSL4 TLR6 RAC2 PRKACG KCND1 ANKRD7 S1PR4 EYA3 CILP NSD3 CEACAM4 ARHGAP24 PRKCE B4GALNT1 ACRV1
CASR ULK1 OCM2 ANGPTL2 EVC TRAPPC14 HTR2B OR7A17 IFNW1 TAS2R4 GPATCH2L HS3ST3B1 LPAR2 CCDC85B IQSEC2 SLC6A5 NPBWR2 SVEP1 CD207 MFAP4 TRHR FRMPD4 AAK1 SLC14A2 CSGALNACT1
SYNE2 CYP4F11 ZNF324B LMTK2 ASPN LIMD2 BAHCC1 TIAM1 SLC13A4 ACBD4 ERBB4 PFKL EMCN CCN4 PLA2G3 OR1G1 PRKN MYLK LGALS13 GALNT14 TEX13B SLC12A6 DDX4 CENPE WDR7
MYT1L BCL7A DEFB126 FBXO41 NLRP1 OR1E2 ZPBP MC5R YIF1B SOX30 SLC5A7 HTR1B MYOZ3 TUBA8 TOM1L2 TESPA1 CAMK2A CALCR BICRA PARP11 INHBC LOC124906280 NEUROD2 CRX RCVRN
ADCY10 SNW1 DDX60 PACC1 POU2F2 NOCT BTK GRIK3 OR5I1 HOXA1 KCNS1 CATSPERG APLNR LIM2 NYX USP29 BNC1 DNMT3A S1PR2 CDH9 SYNGR4 SLC66A3 GLI3 ADAMTS7 SLC24A4
SHC3 PAPOLG APOL1 PFKFB1 GPR143 CHRM2 GIPR LAMP5 TRPA1 SLC10A1 PORCN BORCS6 CHRNE GK2 MACO1 GRIP2 ABCC5 PLPPR4 PPIL6 ZCWPW1 NANOS3 PRAMEF26 ADIPOQ GGT5 GRIK4
BUB1B-PAK6 RSAD2 TRIM66 GPATCH3 TCF15 KDM6B TP73 PPARG APOL5 RUNX2 PTK2B ADAM29 PDE1B FBLN2 BGN CMKLR1 GRIN2B GCGR UBQLN3 JPH2 SPINT4 GUCA1B NPY1R UCP3 PDHA2
CA10 TEX13A TREH B3GALT5 OR1A2 CAMK1G MEOX1 POM121L2 GMIP DRD5 GLRA2 MPPED1 ZNF507 CEP41 KCNA1 LDHAL6B SHOX GPR21 NTRK3 PCDHGB5 BTN1A1 CCDC57 GPR17 GNAT2 PTPN6
CALB2 OR10H3 HOOK2 ZBTB25 NSD1 ANKS1B CCDC70 GULP1 FFAR2 GFRA2 CNPY3 SUSD6 DNAAF8 CAVIN3 TREM1 PPP4R4 SLC35F5 PRKX ATG4A OR10H2 ARHGAP45 CHRNA6 SLC34A1 STK11 GSTZ1
RNF122 SNX13 LINC02210-CRHR1 CEBPD G0S2 CA12 CRYGB ADM2 CYRIA LIG4 KIF5A NRL CTAGE1 TEF ACTL7A WDR4 EPHB6 SAMD9 KRT83 QPCTL BMP10 ADGRE2 ZNF671 BPY2B GCNT4
GRB10 UBQLN2 OR2S2 AIRE AGAP2 EDNRA EPHA3 TBX4 CRISPLD2 ZNF221 ZNF286A SPIN2A IL21 KIAA0513 EVX1 ATP10A IRAK4 SPAM1 CDPF1 SLC6A12 THBS2 WRNIP1 STAMBP SLC27A3 CPLANE1
UST ZNF423 LILRB1 NAGLU GMEB1 NTNG2 SLC8A1 STUM PPP1R1A COL14A1 SLC2A6 DOCK9 XIAP TRIM62 SLC25A31 PDE10A TAF1 BICC1 ZNF75D HRH3 ATXN3L TRPC7 KCNA2 GHSR RIN3
STXBP1 PDE7B CCN3 HROB CASS4 ADAMTS6 GABRB2 LGALS12 PRELP NFE2L2 KRT34 USP9Y RANBP17 KLF3 LIMD1 CIITA NMBR PTPRT PCDH1 RASL12 ZBTB18 CFHR5 GPR63 TET3 MAPK4
PRAF2 MROH7 VAMP4 OR2F2 KRT37 DNAJB5 ADPRM RELB SLC4A5 GUCY1A1 HNF1B TNK2 TTLL10 DAZL MFAP5 ZNF510 TFDP3 SCN2A PRKG2 RTL8A GJD3 EFNA2 SCN10A PCSK2 KLF15
DEPTOR FMNL1 RBMX2 CRTC1 SOX17 NFATC4 PLP2 NLRP3 RRH PCDHGA9 SQOR GFM1 KIT NTRK2 SMPD1 IFNA13 FGF12 PAX1 KCNJ10 LEP DTNB GNL1 CIC CACNA2D3 GRWD1
RFX1 CD40LG HTR1E HLA-DRA OR1D4 CYLC2 LHX1 BTBD8 WDR62 CCKAR DCHS2 COMP IL36RN LPIN1 PPEF2 ASH1L CACNA1E MYO9B ZNF672 PDE1A ODAD2 SOCS4 PRR14L UPK1B CFAP410
SORBS3 ZDHHC14 PRDM8 TBR1 CAMK4 TAF6L CRYBB1 MMP11 CRYBA4 EML3 DLK2 BMP15 CNKSR2 FGF18 POMT2 IL1A TMEM223 CETN1 SLC6A16 ABCG4 RAPGEF1 GFRA4 MFGE8 VPS50 KDM5A
OSMR LILRB5 GRM1 KCNJ14 SPTBN5 NTN1 MC3R DCLK1 EFEMP1 PDGFB COL11A1 ADGRF1 COL6A1 SLC14A1 GABRB3 DRD4 COL4A2 CACNG2 BRS3 FBXL2 ANKRD34C TRAPPC6A EDA CELF3 AMELY
FAM110D TGM3 SH2B2 ZNF215 ZNF276 TACR3 GNAT3 DNAH17 CDY1 LRFN3 SLC22A2 ZNF225 OR2J3 HLCS FST MDM4 THSD7A KCNH1 CHRM5 MID2 TSSK1B DCN C5AR2 RTEL1 JHY
FCAR CHERP KRT85 HTATIP2 ARPIN-AP3S2 KLHL22 NPY5R INTS1 PLAAT1 N4BP3 ZBTB22 TSHZ2 CENPC COPZ2 SNAI1 MTNR1A SIRT4 ADAMTS2 FOXE3 MMP2 EPB41L4A DLX5 PARP12 TBL1Y CAMTA2
SH3GL2 ZBTB7B FBLN1 HSPG2 SYN2 FPR1 FOXC1 MYCT1 CNTN5 PGK2 CTSO ADAM22 IRF7 EEF1AKMT4-ECE2 MAGEC1 LMCD1 ARK2N ANKRD37 KL IFNA21 B3GALT4 GRIN2D OR10C1 FAM53B SEMA3G
IL6 OBSCN CCNG2 TLR2 POU6F1 COL13A1 GPX5 CRYBA1 CST2 IFNA5 ATP2A3 GABRA1 CACNA1C SRY FRY BRDT SPATA6L NLGN4Y ASIC1 TNP2 SMC4 GABRA3 GABRD TSBP1 SLC12A5
ADCY2 CETP ST3GAL5 CD5 DMTN BTNL2 SNX27 KRT75 BRINP1 MGAM2 SLC5A2 BMP8A NALF1 CDX4 SLC30A3 PRH1-TAS2R14 ST7L FGF7 PZP POLM HTR7 FETUB TNFRSF6B TCP11 SSTR1
PLPP1 TEK DOK3 PTGIR CDCP1 RASA4 WNT3 CABYR HERC5 MTA2 OTC NRTN HAVCR1 ITGB3 IFIT1 CHD6 CCR8 TRIM46 IFNA10 MAP3K10 GOLGA6B SCRT1 ERCC6 CHD3 OR2B6
MMRN2 CFAP43 BMPR1B OR7C2 HS6ST1 LDOC1 PRRG3 KLHL11 CARD14 ZNF35 SLC1A6 TLL2 PAX9 CEP250 TPSD1 RBMY1J NPHP1 GABRR1 FAM110B NFIB JAK3 NDOR1 CABP2 KCNG1 CAPN10
PDE6H EHMT1 PAPOLB KRT24 TRPM1 ANKMY1 LRRC8B LCN2 ANO1 LATS1 TAAR2 CBLN1 TMEM101 ACTL7B GPR173 SZT2 TMEM151B RGSL1 OGFOD2 GDAP2 FIRRM UNC119 NR1I3 AGO4 ZNF660-ZNF197
CRYBG3 STOML1 OVOL3 COL19A1 MXD1 SLC12A3 CACNG3 MAPK8 GML FCRLB PLEKHG5 ZNF688 PKDREJ GK GPR162 CACNA2D1 CLBA1 ZNF280B FAM76A FSCN3 GNA15 ST8SIA3 CYP2C9 PDZD7 GJA5
AP5Z1 IL5RA FGF17 MTMR7 CABP1 RUSC2 ACKR2 WASF3 TNMD WDR55 VAV1 CALCRL TNRC6B STK32B GBX1 GHRHR PTCRA APBB3 OPRM1 LY6G5C CCDC33 HOXA11 CIDEA ADGRE1 NRG1
ATRIP ITGB8 RSPH10B2 GFER OR2W1 OR3A1 SLC17A7 UPK2 ENOX2 CD180 PLAA IHH AFF4 MLLT11 LRRC3 ANTXR1 KREMEN2 NCR1 DUSP21 FANCC NTSR1 LRRN3 OPRK1 CSNK1G1 SLC1A1
PTP4A3 KCNA5 SH2B1 FPGT-TNNI3K ENTPD3 SCN3B FRS3 NSUN7 SOX21 FAM153A IFIT5 AMHR2 CFAP74 GJC2 FOXC2 OVOL1 LHX2 ITSN1 PHACTR1 FUT2 SPAG7 GRK4 BACH2 HCFC1 GPR3

Decreased expression (1000):
PCNA, HSD17B11, GOLT1B, RPIA, SLC7A5, CCDC86, PGAM4, C2CD5, PCCB, TSEN2, UGDH, DPH2, UBE3C, ZW10, GTPBP8, DUSP11, AGL, NCK1, PLS1, AKR7A2, TNFRSF21, HSPE1, CHMP4B, CRELD2, TIMM9,
WDR12, DFFA, TMEM50A, NLRP2B, DDX47, KANSL1, YARS2, TXNDC5, PLOD1, PRKCD, CASP7, TRAP1, KHDC4, ABL1, PPP2R3C, FBXL12, HERPUD1, DNAJA3, BLMH, DHRS7, PECR, ARFIP2, PMM2, MRTO4, ASCC3,
P4HA1, G3BP1, DECR1, ALDOC, STMN1, CIAO2B, SUCLG2, NUP85, COG7, AURKB, RPS5, ANO10, ANXA5, ABHD4, PTCD3, INTS3, CD58, MRPS22, MAIP1, TBCB, NDUFAF4, MINPP1, INTS13, ITGAE, PKIG,
LPGAT1, PROS1, MMS19, NDUFA9, CDC50A, SMPD4, MXRA7, CDC25B, ESF1, MAPKAPK5, LRRC40, ABCE1, ANAPC1, MANSC1, RNF5, IST1, SEC61G, SKIC2, TMEM258, MRPS16, ALDH18A1, SNRNP25, IBTK, CNDP2, MRPS7,
JMJD6, PIK3R4, FIS1, APOB, EIF4EBP1, TYROBP, KANSL2, BNIP3L, WBP11, CERK, WSB2, PACSIN3, NCAPD2, ICE1, CDKN1B, ISOC1, GNAI2, TMEM39A, CHEK1, DDB1, CCDC59, SRFBP1, TLCD3A, ACTL6A, LSM5,
KIF2C, NME1, HEATR3, CKAP5, TUBB6, PADI2, ERLIN1, LYRM4, NPTN, CETN3, FKBP14, IARS2, ETFB, FABP5, SLC5A6, TMEM45A, UQCR11, ADSL, STK25, TM9SF3, NAE1, SEH1L, MRPL46, PHKB, ATP11B,
HSD17B10, HACD3, HMG20B, RECQL, POLR2H, H1-0, SAP30BP, PEG10, PCID2, AGPS, SLC25A32, RNF139, GDPD5, CDC73, TCTN1, IGF2BP2, POMGNT1, PHB1, BMS1, TOPBP1, ZC3H7A, ATP7B, CD164, CNIH1, COX7A2L,
MRPL35, SAE1, HDAC1, EXOSC8, APOA1, HSPA5, PMF1-BGLAP, PPIB, CTSA, GNL3, MED24, GOLGA6L9, SNRPG, PRPF19, TMEM14A, NXT1, ARPC2, PRDX4, CFAP20, SNRPC, GATC, GINS2, CCNB1, TXNDC9, APMAP,
NUP153, GORASP2, GLOD4, VPS8, CKS1B, NFKBIA, DNAJB1, POLR1D, NT5DC2, UCK2, PYROXD1, GFUS, TIMM23, MAPRE1, YIF1A, PSMD2, MRPL48, AP1G1, MYDGF, SMG8, SPRY2, BYSL, TAF11, MSMO1, PDLIM1,
CMC2, DEK, RPP40, INHBE, POLE2, BCS1L, METTL17, CMPK1, TRIB3, AAR2, GNG5, ABT1, RPS6KA1, VAMP3, ZDHHC6, LAPTM4A, PMPCA, ZNF652, NIP7, RAD51AP1, NOL11, HS2ST1, RBM7, UBA5, PSMF1,
CCL20, TTC38, RPL23A, SRPRB, LAMTOR5, COG4, GINS1, LYZ, ETHE1, ATF6, PRP4K, NCAPH, TOMM40, CEP192, RPAP3, SNRPB2, POGLUT1, CEACAM5, SEC23A, B4GALT5, TXNL4B, COG2, IMPA1, S100P, CRYZ,
DENND2A, KPNA3, NOLC1, LRRC47, IFRD2, CSNK2A2, PPIH, ATRAID, COMMD1, RWDD3, FABP1, MKNK1, GRN, UQCC1, NEDD8, TMEM123, TFRC, NUCKS1, UNC50, MZT2A, TFB1M, SNX3, IKZF5, FAT1, CDK5RAP1,
TMED7, PSMG1, GSTM2, ATP5MC3, MRPL16, AMBP, FGG, EXOSC10, MED4, MED21, NFS1, SSR1, PSMB3, LGALS1, GGH, NSG1, CARM1, COPG1, AXIN1, EIF2B5, SEC61A1, ZNHIT6, TMSB10, GNAS, CNPY2,
RPS12, DNMT1, NHP2, DDX41, PRPSAP1, MIS12, PSMD3, GCC2, RPL39, GET1, POGK, SNX5, SACM1L, MINDY1, RPL19, NOP56, GMPPA, MRPS35, COX7A2, EIF2D, MORF4L1, CAP1, UBE2K, MAGOHB, GBE1,
ITGAV, MDH1, MLEC, EDF1, GOLGA8A, PCBD1, HIGD1A, CALM3, TM9SF2, ICAM3, SKIC8, TOMM6, VTA1, HMOX1, NVL, RPS2, DNAJC7, PON2, RPL13A, TRIAP1, OXA1L, LMAN2L, PPRC1, EIF2AK3, NAGPA,
UBL5, ATF5, PPP4C, CAPZA1, ZWINT, APOA2, TFCP2, SNRPB, TUBB2A, RPS23, AHSG, THYN1, CTNND1, RFC2, ERGIC2, ZNF146, ACOT9, DLK1, DPF2, TMEM131, PIPOX, ATP6V0B, CD3D, COL9A3, AKR1B10,
TBCA, RABEPK, VIL1, ENTPD6, BIRC2, CST7, FXN, PUS1, NETO2, POLR2G, SUPV3L1, NAP1L4, EEF1E1, HMGXB4, PRR7, FASTKD5, DHX40, RBM39, DEXI, UTP18, TFB2M, UQCR10, CKLF-CMTM1, FOSL1, TMEM177,
BUB1B, TCTN3, LOC124907782, SRSF7, SEC31A, COQ9, CCNC, ADI1, APRT, APOH, TUBB4B, PIGG, LONP2, IDH3B, FOXJ3, A2M, COASY, PRRC1, CAPZB, IFT52, ABCB1, FDXR, CIAPIN1, SNX6, MRPL37,
CBFB, RBM6, MAGT1, RPS15A, S100A4, ERCC3, RPLP1, NOP2, SEC23B, ZZZ3, SEC24B, TTC27, CDC23, LRRC42, NECAP2, RPS18, PSMG2, EEF1B2, ZNF518A, NAT10, PUF60, IDH1, HDAC2, CARS2, RGPD2,
SEC61B, CD2AP, RNMT, NCOA4, SDHD, LASP1, SMARCD2, MYBL2, KDELR2, TMED1, LANCL2, PCNP, PIGN, GLT8D1, SLC39A7, RPUSD2, RPL37A, PEG3, HLA-A, DNAJC9, BTBD1, PMS1, RNASE7, VCPKMT, RPL30,
SAC3D1, EXT2, RPS19, HSDL2, KIZ, LRRC59, FAH, MCM3, GCSH, TPX2, MALT1, NUP54, TMED9, ZNF274, RIOK3, RNF4, NUDT21, AKR1A1, ADO, RYK, DDOST, RAN, STUB1, RPL41, ZBTB38,
PARP2, TPGS2, TMEM135, ST13, GRPEL1, KIFC1, NOL7, SLC25A36, DBR1, STX4, MED17, DYNC1I2, FGL1, TMBIM6, EMC8, TOR1AIP1, RPLP0, SCCPDH, PDIA3, IFT25, ITIH2, SPCS1, MED28, VKORC1, ARL5A,
TRAPPC4, NFIL3, MREG, SEC24A, SERPINB6, RALY, TIMM22, SKIC3, BLCAP, POP7, TCEAL9, ATAD2, HDAC3, TPI1, PSMD7, MYL12B, DTYMK, NDUFAB1, CCT6A, PLIN3, SERPINA1, ZBTB11, FARS2, LSM6, POLR1A,
TOM1L1, ZFAND1, TOP2A, EIF3L, UAP1, LOC124905557, RPL32, CTNNAL1, SUCO, CD63, FOXL2, LLGL2, SUMO4, TBC1D31, CAMLG, TOX3, NME2, TTK, FNBP4, PSMA5, CALU, RNF170, BMPR1A, ALDH9A1, CTSH,
GABARAPL2, URI1, SLC20A1, FAM114A1, IDE, PDIA5, CEBPZ, XPNPEP1, U2SURP, RBFA, TMED3, TARBP2, HYOU1, PDIA6, PA2G4, MRPL3, UFM1, ICAM4, UBA2, DRAP1, ERC2, ASXL1, RPS4X, RWDD1, TUBB2B,
UROS, DYRK4, SOX9, XPO1, COA4, ORC4, COPB1, RAB5IF, DNAJC15, TMCC1, LUC7L2, TXN2, PDSS2, NACC2, ENOPH1, GTPBP4, RPL17-C18orf32, TM9SF4, BTBD3, EEF1A1, DHX15, SERPINH1, MCRS1, BECN1, PARN,
TAF2, FKBP9, ECI2, APEX1, PSMB2, NEMF, ELAVL1, DEFA5, THOC7, CERS6, B4GAT1, SCRIB, LETMD1, RPS10, CSE1L, POLE3, APOC1, BSDC1, RPS13, PPIP5K2, ABLIM1, SPATS2, ROGDI, IL32, MLF2,
DAD1, AGMAT, GET3, YTHDF3, METTL22, WIPF2, MANF, TGFBRAP1, DDX19A, AKAP8, UQCRQ, MRPL42, PARG, RAB11A, CYB5R3, PSME1, SENP6, RNF125, EIF4B, DNAJC5, DENND4C, TOMM70, FN3KRP, ILF2, SOBP,
ATP5F1A, TPT1, TRMT61B, PLEKHB1, BLVRA, NDE1, SLC39A14, TCEAL4, FAM162A, XPO4, DNM1L, SLC35B1, IER5, HIRA, GMFB, PPP1R14D, RTCA, ATG101, FEN1, PRPF31, RASSF2, RALGDS, ORM2, CALML5, RPN2,
WNT16, SUPT16H, MTO1, PSMA3, SEC13, LHPP, PTS, PFDN1, LYRM1, NOP14, MRPL23, HMG20A, ORMDL2, NDUFS1, KDM3A, TF, ATIC, IMPACT, PIGK, EPS8, WDR73, DECR2, METTL25B, AP5S1, TUBA1B,
GTF3C3, IL17RB, PSMD5, DPM1, ANAPC10, MOB4, DSTN, GMEB2, ACLY, RPS24, SNX15, TIMM8B, C1QBP, CIRBP, MRPL58, ARMC1, CNBP, APH1A, PAICS, DDX1, KIF11, BAX, TUBA1A, STIP1, MTMR2,
RPRD1A, PLA2G15, DHX35, OGFOD1, PWP1, MAT2A, ANXA7, MDN1, ATP8A1, CAPRIN2, CDC123, LCMT1, MZT2B, FCER1G, CMAS, RPS3A, SEC11A, ALG11, LGMN, ORC6, LRP5, FAM53C, HYAL2, STX16, QTRT1,
AIRIM, CCNB1IP1, PLCB3, DARS1, MACROD1, KIFBP, PPP1R8, WDR11, GCN1, RAB21, FNDC3B, TIA1, FTL, PXMP2, SF3A1, PEBP1, MYC, HSPA9, HBG1, POLR3F, ZNF133, EIF4E2, ITPRID2, PDE8A, NECAB3,
SDHC, ECHDC2, NDUFB4, EPS8L3, SLC23A1, MGST3, EDEM1, DAG1, VPS37C, GALE, SPG7, HIRIP3, FBXO3, TRIB1, HSD17B12, PLOD2, ITGB3BP, HBD, CDC45, ORC3, CCT3, CEMIP, RPL12, VPS72, IQCB1,
ABCC10, ACP2, UCKL1, CKAP2, UTP25, DTX4, LRCH3, SNRPD2, DIABLO, COPS5, WAPL, ARF3, SLC2A9, CIB1, SND1, ERH, NOC3L, PNO1, PIGT, DNAJB9, P4HB, TRPC4AP, CDHR1, TRIOBP, CSNK2B,
PLCB4, KARS1, SNRPA, MEAF6, CLNS1A, DYNLRB1, NXT2, OIP5, AK2, SUPT4H1, ACIN1, SOCS6, RALGAPA1, EFCAB14, SULT1A2, SRSF2, TM7SF3, CDK2, DVL3, SRD5A1, PANK2, VEGFA, DDX39B, TGFBI, ZMIZ1,
MEA1, PRR15L, NCSTN, ERAL1, PPT1, RPL10A, SESN1, LSR, PRKAR1A, SRSF10, MKRN2, HIKESHI, IMP4, MRPL40, PRDX5, WEE1, NUFIP1, IPO5, RNF138, COX5B, MANBA, SMIM10L1, ACOT8, PGAP3, TESC,
ATOX1, PDCL3, RGS1, TARBP1, RNF114, CYFIP1, SMARCE1, HADHA, POMK, CHMP1A, TMEM109, PCLAF, ERBB2, TRIM36, NFATC3, PNPO, SPTLC1, ACTN4, NDUFA8, BZW1, RPS17, RPS29, PSPH, KRT10, STARD7,
PLEKHA5, TFAM, MAST2, MPHOSPH8, APOC3, RABGGTB, NKAPD1, LBR, NCKIPSD, TRIM27, PYDC1, PHB2, ATP1B1, ENDOD1, SPARC, TOE1, RFC4, ETNK1, SH3GLB1, RPL7A, FUT1, PLPBP, TMEM255A, IARS1, GOLGA7,
MRPL11, FAIM, MYO10, PLAT, THAP4, ZNF593, POLR2E, ABCD3, RBMX, GAPDH, GAMT, HNRNPA1, MCM4, MRPS18A, RAB1B, SYNCRIP, UBC, CPOX, SLC16A1, USP39, POLR3E, AUNIP, AUP1, TDG, SEPHS2
